Larotrectinib_NCI-H1792
Homo sapiens, Harmonizome dataset Tahoe Therapeutics Tahoe 100M Perturbation Atlas

Larotrectinib perturbation in NCI-H1792 cell line (Tahoe Therapeutics)

Set type: drug perturbation
Association: gene-drug perturbation associations by differential expression of gene following drug perturbation
Measurement: gene expression by RNA-seq

Increased expression (100):
- SIPA1L1 (signal induced proliferation associated 1 like 1)
- SMAD3 (SMAD family member 3)
- MAP4K4 (mitogen-activated protein kinase kinase kinase kinase 4)
- VIM (vimentin)
- ITGA2 (integrin subunit alpha 2)
- PCBP2 (poly(rC) binding protein 2)
- HIVEP2 (HIVEP zinc finger 2)
- FNDC3B (fibronectin type III domain containing 3B)
- CD55 (CD55 molecule (Cromer blood group))
- TFPI (tissue factor pathway inhibitor)
- TGM2 (transglutaminase 2)
- HSP90B1 (heat shock protein 90 beta family member 1)
- CD44 (CD44 molecule (IN blood group))
- NDRG1 (N-myc downstream regulated 1)
- HMGA1 (high mobility group AT-hook 1)
- GAPDH (glyceraldehyde-3-phosphate dehydrogenase)
- AKAP12 (A-kinase anchoring protein 12)
- DOCK5 (dedicator of cytokinesis 5)
- PHLDA1 (pleckstrin homology like domain family A member 1)
- FTL (ferritin light chain)
- KSR1 (kinase suppressor of ras 1)
- CDCP1 (CUB domain containing protein 1)
- NRP1 (neuropilin 1)
- MYC (MYC proto-oncogene, bHLH transcription factor)
- VMP1 (vacuole membrane protein 1)
- HIF1A (hypoxia inducible factor 1 subunit alpha)
- FBXL13 (F-box and leucine rich repeat protein 13)
- MYO10 (myosin X)
- P4HB (prolyl 4-hydroxylase subunit beta)
- TMSB10 (thymosin beta 10)
- TXNRD1 (thioredoxin reductase 1)
- KYNU (kynureninase)
- RAB27B (RAB27B, member RAS oncogene family)
- ZBTB38 (zinc finger and BTB domain containing 38)
- GLCCI1 (glucocorticoid induced 1)
- VEGFA (vascular endothelial growth factor A)
- HNRNPA1 (heterogeneous nuclear ribonucleoprotein A1)
- RPS6 (ribosomal protein S6)
- DCBLD2 (discoidin, CUB and LCCL domain containing 2)
- SFTPA2 (surfactant protein A2)
- VRK2 (VRK serine/threonine kinase 2)
- PMEPA1 (prostate transmembrane protein, androgen induced 1)
- OS9 (OS9 endoplasmic reticulum lectin)
- PABPC1 (poly(A) binding protein cytoplasmic 1)
- ATP13A3 (ATPase 13A3)
- MEIS1 (Meis homeobox 1)
- EDIL3 (EGF like and discoidin domains 3)
- MKLN1 (muskelin 1)
- LDHA (lactate dehydrogenase A)
- POTEF (POTE ankyrin domain family member F)
- GPRC5A (G protein-coupled receptor class C group 5 member A)
- NHS (NHS actin remodeling regulator)
- PKM (pyruvate kinase M1/2)
- TNIP1 (TNFAIP3 interacting protein 1)
- NTN4 (netrin 4)
- SRRM2 (serine/arginine repetitive matrix 2)
- GRAMD1B (GRAM domain containing 1B)
- HIPK2 (homeodomain interacting protein kinase 2)
- IL1R1 (interleukin 1 receptor type 1)
- ATP2B1 (ATPase plasma membrane Ca2+ transporting 1)
- EEF2 (eukaryotic translation elongation factor 2)
- ERO1A (endoplasmic reticulum oxidoreductase 1 alpha)
- GALNT1 (polypeptide N-acetylgalactosaminyltransferase 1)
- IFI44L (interferon induced protein 44 like)
- DOCK4 (dedicator of cytokinesis 4)
- HUWE1 (HECT, UBA and WWE domain containing E3 ubiquitin protein ligase 1)
- GOLGA4 (golgin A4)
- CALR (calreticulin)
- PLEKHA5 (pleckstrin homology domain containing A5)
- NR3C1 (nuclear receptor subfamily 3 group C member 1)
- CCSER1 (coiled-coil serine rich protein 1)
- HMGA2 (high mobility group AT-hook 2)
- PDE8A (phosphodiesterase 8A)
- VEGFC (vascular endothelial growth factor C)
- LUC7L3 (LUC7 like 3 pre-mRNA splicing factor)
- HSP90AB1 (heat shock protein 90 alpha family class B member 1)
- UPF2 (UPF2 regulator of nonsense mediated mRNA decay)
- ACTN4 (actinin alpha 4)
- ZFP91 (ZFP91 zinc finger protein, atypical E3 ubiquitin ligase)
- SYAP1 (synapse associated protein 1)
- ABTB2 (ankyrin repeat and BTB domain containing 2)
- WARS1 (tryptophanyl-tRNA synthetase 1)
- RFFL (ring finger and FYVE like domain containing E3 ubiquitin protein ligase)
- ANKRD17 (ankyrin repeat domain 17)
- AKAP9 (A-kinase anchoring protein 9)
- MAP3K2 (mitogen-activated protein kinase kinase kinase 2)
- FAM120A (family with sequence similarity 120 member A)
- PTPN14 (protein tyrosine phosphatase non-receptor type 14)
- ITPR2 (inositol 1,4,5-trisphosphate receptor type 2)
- TMEM131 (transmembrane protein 131)
- UBC (ubiquitin C)
- ECE1 (endothelin converting enzyme 1)
- RBM39 (RNA binding motif protein 39)
- RUNX2 (RUNX family transcription factor 2)
- CDH2 (cadherin 2)
- ZC3H12C (zinc finger CCCH-type containing 12C)
- MYO1E (myosin IE)
- BASP1 (brain abundant membrane attached signal protein 1)
- GPHN (gephyrin)
- USP47 (ubiquitin specific peptidase 47)

Decreased expression (100):
SDK1, PDE4D, ITPR1, CDH13, AGAP1, PSD3, MTSS1, RABGEF1, CAMK1D, FAM20C, RAI14, TAS2R14, DPYD, APBB2, UBR5, GPC6, CFAP20DC, CDK14, MSRB3, DIAPH2, IGFBP3, EFNA5, TBC1D22A, SLC5A3, AHNAK,
ERN1, PTGS2, PYGL, SCD, SUPT3H, GALNT18, LRRFIP1, ERRFI1, EGR1, KANSL1, RBMS3, HDAC4, SUMF1, COL7A1, MAGI2, PALM2AKAP2, SLC44A5, CREB5, ANK3, PRR16, ADAMTS6, SPRED2, SLC41A2, WSB1, RASSF8,
FBN1, SNTB1, FN1, RALY, FBXO11, MTHFD1L, EFCAB13, ETV6, MACF1, SPSB1, JARID2, PLOD2, NEDD4L, TNNC1, NCOA7, ATG7, RAB5A, LRRC8C, GFPT2, VCL, CXCL8, BMERB1, PTPN13, NLK, STC1,
ZMYND8, AKT3, DLGAP4, LPP, AUH, CDK13, CFDP1, SCAPER, PRRX1, PRELID2, ZFYVE28, ANXA2, SSBP2, MAML3, HS2ST1, PFKFB4, DENND1A, ATP1B1, LOX, SH3RF3, RAB1A, MCL1, ABCA9, AK1, DHRSX
